Gene list: CRCGN011_HEPG2_24H:M14
Species: Homo sapiens
Database: Harmonizome dataset Carcinogenome Chemical Perturbation Carcinogenicity Signatures
Description: n-(4-ethoxyphenyl)urea 10.64 um perturbation at 24 h in HEPG2 (Carcinogenome)
Set type: small molecule perturbation
Association: gene-small molecule perturbation associations by differential expression of gene following small molecule perturbation
Measurement: gene expression by L1000 assay

Increased expression (26):
MOK, GPATCH8, CSK, EVL, HERC6, TBXA2R, CXCL2, NMU, CYCS, NUDT9, DNAJB2, DENND2D, NOL3, RRAGA, OAS2, UFM1, KCNA5, OAS3, SCAF8, LSR, COQ8A, PROSER1, NOSIP, ZNF589, SPRY1,
DUSP11

Decreased expression (23):
- ST6GALNAC2 (ST6 N-acetylgalactosaminide alpha-2,6-sialyltransferase 2)
- LDHD (lactate dehydrogenase D)
- CNDP2 (carnosine dipeptidase 2)
- LOC124907782 (dual specificity protein phosphatase 22)
- ACAA1 (acetyl-CoA acyltransferase 1)
- CCNB2 (cyclin B2)
- PCNA (proliferating cell nuclear antigen)
- TCERG1 (transcription elongation regulator 1)
- YME1L1 (YME1 like 1 ATPase)
- RNF167 (ring finger protein 167)
- GNA11 (G protein subunit alpha 11)
- ATP6V1D (ATPase H+ transporting V1 subunit D)
- SUPV3L1 (Suv3 like RNA helicase)
- CPSF4 (cleavage and polyadenylation specific factor 4)
- DERA (deoxyribose-phosphate aldolase)
- CSF2 (colony stimulating factor 2)
- MAP4K4 (mitogen-activated protein kinase kinase kinase kinase 4)
- LRPAP1 (LDL receptor related protein associated protein 1)
- AKAP8 (A-kinase anchoring protein 8)
- MCMBP (minichromosome maintenance complex binding protein)
- CYRIA (CYFIP related Rac1 interactor A)
- CST4 (cystatin S)
- KRT7 (keratin 7)
